# BRD-K73261812_-666_A375_6.0_h_10.0_um

Organism: Homo sapiens
Source: Harmonizome dataset LINCS L1000 CMAP Signatures of Differentially Expressed Genes for Small Molecules
Set type: small molecule perturbation
Association: gene-small molecule associations by differential expression of gene following small molecule perturbation
Measurement: gene expression by L1000 assay

Increased expression (43):
- 1060P11.3
- AARS1 (alanyl-tRNA synthetase 1)
- APOD (apolipoprotein D)
- ARHGAP29 (Rho GTPase activating protein 29)
- ARHGEF2 (Rho/Rac guanine nucleotide exchange factor 2)
- ASNS (asparagine synthetase (glutamine-hydrolyzing))
- ATF4 (activating transcription factor 4)
- CARS1 (cysteinyl-tRNA synthetase 1)
- CCNB1IP1 (cyclin B1 interacting protein 1)
- CD55 (CD55 molecule (Cromer blood group))
- CEBPG (CCAAT enhancer binding protein gamma)
- CFD (complement factor D)
- CLDN3 (claudin 3)
- DDIT3 (DNA damage inducible transcript 3)
- DDIT4 (DNA damage inducible transcript 4)
- GADD45A (growth arrest and DNA damage inducible alpha)
- GADD45B (growth arrest and DNA damage inducible beta)
- GARS1 (glycyl-tRNA synthetase 1)
- GDF15 (growth differentiation factor 15)
- GRB10 (growth factor receptor bound protein 10)
- H1-10 (H1.10 linker histone)
- HERPUD1 (homocysteine inducible ER protein with ubiquitin like domain 1)
- IGFBP3 (insulin like growth factor binding protein 3)
- ISG20 (interferon stimulated exonuclease gene 20)
- LIMCH1 (LIM and calponin homology domains 1)
- MAFF (MAF bZIP transcription factor F)
- MAP1LC3B (microtubule associated protein 1 light chain 3 beta)
- MARS1 (methionyl-tRNA synthetase 1)
- MOCOS (molybdenum cofactor sulfurase)
- MTHFD2 (methylenetetrahydrofolate dehydrogenase (NADP+ dependent) 2, methenyltetrahydrofolate cyclohydrolase)
- MYC (MYC proto-oncogene, bHLH transcription factor)
- NIBAN1 (niban apoptosis regulator 1)
- PCK2 (phosphoenolpyruvate carboxykinase 2, mitochondrial)
- PHGDH (phosphoglycerate dehydrogenase)
- PMAIP1 (phorbol-12-myristate-13-acetate-induced protein 1)
- PSAT1 (phosphoserine aminotransferase 1)
- SARS1 (seryl-tRNA synthetase 1)
- SHMT2 (serine hydroxymethyltransferase 2)
- TSC22D3 (TSC22 domain family member 3)
- TXNIP (thioredoxin interacting protein)
- WARS1 (tryptophanyl-tRNA synthetase 1)
- XBP1 (X-box binding protein 1)
- YARS1 (tyrosyl-tRNA synthetase 1)

Decreased expression (21):
- HSPA1A (heat shock protein family A (Hsp70) member 1A)
- SLPI (secretory leukocyte peptidase inhibitor)
- DNAJB1 (DnaJ heat shock protein family (Hsp40) member B1)
- HSPB8 (heat shock protein family B (small) member 8)
- ADGRA3 (adhesion G protein-coupled receptor A3)
- GALNT2 (polypeptide N-acetylgalactosaminyltransferase 2)
- COL3A1 (collagen type III alpha 1 chain)
- HSPH1 (heat shock protein family H (Hsp110) member 1)
- HSPA6 (heat shock protein family A (Hsp70) member 6)
- GCLC (glutamate-cysteine ligase catalytic subunit)
- CCNF (cyclin F)
- ANKRD10 (ankyrin repeat domain 10)
- GALC (galactosylceramidase)
- BEX3 (brain expressed X-linked 3)
- DLGAP5 (DLG associated protein 5)
- DNAJA1 (DnaJ heat shock protein family (Hsp40) member A1)
- RPS11 (ribosomal protein S11)
- TCEAL9 (transcription elongation factor A like 9)
- HSPA8 (heat shock protein family A (Hsp70) member 8)
- AURKA (aurora kinase A)
- MLLT11 (MLLT11 transcription factor 7 cofactor)
